Gene set: eomes 23431145 e14dot5 neocortex lof mouse gpl6246 gse43387
Species: Mus musculus
Database: Enrichr library TF-LOF Expression from GEO
Study: GSE43387
Set type: genes differentially expressed after knockdown, knockout, mutation or overexpression of the named gene
Resource: http://www.ncbi.nlm.nih.gov/geo/

Up-regulated or higher (216):
1700025G04Rik, 2810459M11Rik, 7120432I05Rik, Dcc, Abhd17a, Abhd2, Acaca, Ackr1, Acvr1c, Adamtsl3, Adcy9, Adcyap1, Aff2, Ahcyl2, AI661453, Aknad1, Angpt1, Ankrd34c, Asic1, Atp2b3, Atp6v0a2, Azi2, Bicd1, Cacna2d1, Cadm3,
Cavin4, Cbln2, Cdh23, Cers5, Chodl, Chrna3, Chrna7, Chrnb4, Clock, Cntnap5a, Col16a1, Cpeb1, Cpne4, Crabp1, Crim1, Csdc2, Csmd1, Csmd3, Csrp1, Cxxc5, D330041H03Rik, Dennd1b, Dennd5b, Dhrs7b, Dnah9,
Dnajc15, Dtna, Dusp4, Dync1li1, Edn2, Efr3b, Eif2ak3, Elapor2, Elmod2, Elp4, Eml5, Esrrg, Esyt2, Flrt3, Flvcr1, Fstl5, Gadd45a, Gadd45g, Galntl6, Gm10398, Gm10620, Gm10823, Gm11190, Gmip, Gng8,
Golga4, Golim4, Gpd1, Gria4, Grik2, Grin2d, Gstm2, H2-M5, Hdac9, Hpdl, Hspa4l, Htr3a, Igsf21, Inka2, Insm1, Kcnd2, Kcnd3, Kcnf1, Kctd16, Kdm7a, Kif21a, Kir3dl1, Klc1, Klf12, Lap3,
Lima1, Tgs1, Lmcd1, Lmo2, LOC100504642, LOC674846, Lonrf1, Ltn1, Lurap1l, Magi3, Maml3, Map7d2, Mast1, Mfge8, Micu1, Mir339, Mir381, Mmd2, Mmp13, Myo19, Myo6, Nap1l2, Ncam2, Nefl, Nefm,
Nek11, Nek6, Nell2, Nhlh1, Nhlh2, Nol4, Npc1, Nrp1, Nrp2, Nrxn1, Nt5dc3, Ntrk3, Nxph4, Olfm2, Olig3, Or4c107, Or6c2, Or8c10, Orai2, Oxsr1, P4ha3, Pak3, Pcdh11x, Pcyt1a, Pde1b,
Pde1c, Pde3b, Pdzrn3, Phlpp1, Plcd1, Plekhg1, Plk3, Plppr1, Pomgnt1, Pon3, Prf1, Prune2, Rab6a, Ralgds, Rfx3, Rgmb, Scmh1, Sema3e, Sfi1, Sh3rf3, Sirt1, Slain1, Slc1a1, Slc1a2, Slc22a26,
Snx29, Spef2, Sphkap, St18, Stac2, Stag3, Stxbp5l, Sugp2, Syt11, Taar7b, Tacr3, Tasl, Tbc1d4, Tcf4, Tchhl1, Tfdp2, Th, Thrb, Thsd7a, Tle1, Tll1, Tmem181c-ps, Tmem41a, Tmtc2, Top1mt,
Tprn, Trafd1, Uba1, Ube2e2, Uncx, Usp24, Vat1, Vcam1, Zeb1, Zfp426, Zfp521, Zfp667, Zfp950, Zfpm2, Zic5, Zp3

Down-regulated or lower (169):
AY512949, Efnb2, Pogz, Sh3bgrl2, Sbk2, Clcnkb, Lasp1, Ulk1, C1qtnf2, Camk4, Glt28d2, Sstr2, Hpca, Thumpd1, Lpp, Ackr3, Kif26b, Unc5d, Gm9911, Sh3bp2, Zdhhc18, Serpina12, Mir34a, Wdr62, Smad1,
Ppp2r1b, Cblb, Dipk2a, Chst15, Ngb, Shb, Disp3, Mir701, Ndufa7, Glis1, Sorl1, Tff1, Podxl2, Or8b55, Sp6, Kcnh5, Necab3, Pcdhb5, Nudt13, Slc35b1, Nxf2, Fgf8, Kiz, Cxcl12, Or52d1,
Bend5, Spag11a, Or7e166, Doc2g, Fat3, Ndufa11, Pigp, Dlx1as, Emcn, Ldah, Rab33a, Kcnc4, Sst, Mnd1-ps, Cdk6, Mir137, Ptpn3, Wnt7b, Vmn1r198, Ap3s1, Azin2, Or11g25, Ifngr2, Atxn7l1, Lrp8,
Erg28, Hunk, Tmem17, Ttc28, AI504432, Mmp16, Osbpl10, Kit, Cdh8, Hs3st1, Stxbp2, Epha7, Plbd1, Bcl6, Pcx, Zfp770, Gpr176, Pnkd, Or1e30, Mir708, Fchsd1, Plxna4, Fgf21, Vrk2, F730043M19Rik,
E130006D01Rik, Cemip, Fsd2, Etv1, Lypd6, 9630028B13Rik, Kcnn2, Dusp14, Phf8l, Lancl3, Tbr1, Slc17a7, Epha3, Sorbs2, Robo2, Magoh, Zbbx, LOC636187, Icos, Clk3, Apbb2, Slc30a10, Tspan7, Prex1, Gab1,
Lrrn3, Galnt17, Ect2l, Satb2, Map2k6, Plekhf2, Gm9908, Cplx2, 2810021J22Rik, Lratd1, Cldn34b2, Ube2l3, Gpr171, Tle3, Prkcd, B230217C12Rik, BC107364, Tmem44, Dhrs11, Nipal4, Sik2, Tmem50b, Cacna1h, Phf21b, Cdc42ep3,
Cartpt, Nup210l, Mrpl47, Klhl29, Adarb1, Zfp846, Kcng1, Lzts1, Cyyr1, Ttc7, Gm11517, Smarcd3, Rrp7a, Frrs1l, Tenm4, Shisa5, Fam168a, Myo18b, Ntng2
